Organism: Homo sapiens
Source: Enrichr library LINCS L1000 Chem Pert
Set type: genes differentially expressed after treatment with a drug or compound
Resource: https://clue.io/

Up-regulated or higher (61):
ADA2, ANXA6, ARHGEF2, ASNS, ASS1, ATF3, AUTS2, BEX1, C6orf62, CARMIL1, CBS, CHAC1, CITED2, CLIC4, DDIT3, EGFR, FOXO3, FST, GARS1, HERPUD1, HMOX1, HOXC10, IFITM1, IGHM, INA,
INPP4B, JAM3, KRT19, L1CAM, LDLR, MARS1, MID1IP1, MTHFD2, NEAT1, NEFL, NIBAN1, NPDC1, PCK2, PCSK1, PEG10, PHGDH, PMAIP1, PROM1, PSAT1, RBPMS, RPS4Y1, SHMT2, SLC1A4, SLC7A11, SNAP25,
SQSTM1, STMN2, SYT1, TFAP2A, THBS2, TMEM47, TRIB3, TSC22D3, TUSC3, WARS1, XBP1

Down-regulated or lower (37):
MCAM, POMP, ID4, MICU2, CXCL13, CHL1, CAV1, KLK6, KRT81, MMP9, ID1, MARCKSL1, HSPA8, GBP1, CXCL9, HNMT, UBE2E3, CD200, KCTD12, ITPR1, G0S2, NRIP1, IKZF1, EXOSC4, CA12,
MTUS1, SLC5A3, ID3, PTGER3, ADORA2B, TDO2, KLK3, MEF2C, SCAND1, SPARCL1, KLK2, AIM2

Set: LJP006 MCF10A 3H-PD-173074-10
